Gene list: AC-76-BB72_0.1uM
Species: Homo sapiens
Database: Harmonizome dataset NIBR DRUG-seq U2OS MoA Box Gene Expression Profiles
Description: Dose=0.1uM, Norepinephrine, alpha-Adrenoceptor Agonists;beta-Adrenoceptor Agonists targeting ADRA1D, ADRA1B, ADRA1A, ADRA2A, ADRA2B, ADRA2C, ADRB3, TAAR1 (Novartis, 439260)
Link: https://pubchem.ncbi.nlm.nih.gov/compound/439260
Set type: drug perturbation
Association: gene-drug perturbation associations by differential expression of gene following drug perturbation
Measurement: gene expression by RNA-seq

Increased expression (53):
FAU, RPL37A, RPS15, RPS14, MLF2, NDUFB10, UBC, PSMB6, EIF4E2, NDUFA11, ATOX1, ROMO1, HDGF, RPS27, UQCR11, RPL18A, DDIT4, RPL38, BLVRB, RPL31, RPS29, RPS7, UQCC3, SNRPD2, MUC2,
GSTP1, NF2, TNNI3, TAGLN, RPS5, RPLP2, RPL18, PSMB3, HSP90AB1, KRT81, ID3, TRAP1, P4HB, PSMD1, NR2F6, RUVBL2, TMEM9, TMEM238, BUD31, TIMP1, TMEM205, RPL35A, HSD17B10, ZNRD2, NT5C,
CXCL8, NME1, CRYAB

Decreased expression (30):
PKM, VPS72, PPM1G, MAGED1, MYL6, TMED9, MRGBP, SPPL2A, HNRNPD, SEPTIN8, CYB5A, DHRS2, NFKBIA, EIF1, ARF6, CENPF, ATP6AP1, POTEF, SPARC, SFPQ, USP5, YBX1, TARDBP, KPNB1, SH3BGRL3,
TLN1, HNRNPAB, PGAM4, ERH, BCAP31
